Organism: Homo sapiens
Source: Harmonizome dataset Tahoe Therapeutics Tahoe 100M Perturbation Atlas
Set type: drug perturbation
Association: gene-drug perturbation associations by differential expression of gene following drug perturbation
Measurement: gene expression by RNA-seq

Increased expression (100):
- HMGA2 (high mobility group AT-hook 2)
- VIM (vimentin)
- NAP1L1 (nucleosome assembly protein 1 like 1)
- SEMA3A (semaphorin 3A)
- RPS12 (ribosomal protein S12)
- RPL37A (ribosomal protein L37a)
- DCBLD2 (discoidin, CUB and LCCL domain containing 2)
- EHBP1 (EH domain binding protein 1)
- PDGFC (platelet derived growth factor C)
- RPS3 (ribosomal protein S3)
- SERPINB2 (serpin family B member 2)
- YAP1 (Yes1 associated transcriptional regulator)
- RPS6 (ribosomal protein S6)
- RPL31 (ribosomal protein L31)
- PDE4D (phosphodiesterase 4D)
- SRRM2 (serine/arginine repetitive matrix 2)
- ROBO2 (roundabout guidance receptor 2)
- DPYD (dihydropyrimidine dehydrogenase)
- EGR1 (early growth response 1)
- KRR1 (KRR1 small subunit processome component)
- ACTG1 (actin gamma 1)
- SEMA3C (semaphorin 3C)
- POTEF (POTE ankyrin domain family member F)
- AKAP12 (A-kinase anchoring protein 12)
- CMIP (c-Maf inducing protein)
- SLC38A2 (solute carrier family 38 member 2)
- BCHE (butyrylcholinesterase)
- PCDH7 (protocadherin 7)
- MACF1 (microtubule actin crosslinking factor 1)
- RPL37 (ribosomal protein L37)
- LOC102724023 (glutamine amidotransferase class 1 domain containing 3B)
- ANXA1 (annexin A1)
- RIMS2 (regulating synaptic membrane exocytosis 2)
- NLGN1 (neuroligin 1)
- RACK1 (receptor for activated C kinase 1)
- RPS8 (ribosomal protein S8)
- HNRNPA1 (heterogeneous nuclear ribonucleoprotein A1)
- SETX (senataxin)
- RPL35A (ribosomal protein L35a)
- ANKRD11 (ankyrin repeat domain 11)
- MSRB3 (methionine sulfoxide reductase B3)
- DLC1 (DLC1 Rho GTPase activating protein)
- EEF1G (eukaryotic translation elongation factor 1 gamma)
- ITGA2 (integrin subunit alpha 2)
- RPL3 (ribosomal protein L3)
- RABGAP1L (RAB GTPase activating protein 1 like)
- RPS27 (ribosomal protein S27)
- RPS17 (ribosomal protein S17)
- PTP4A2 (protein tyrosine phosphatase 4A2)
- FAT1 (FAT atypical cadherin 1)
- ITGBL1 (integrin subunit beta like 1)
- NACA (nascent polypeptide associated complex subunit alpha)
- HSPA8 (heat shock protein family A (Hsp70) member 8)
- ARID1B (AT-rich interaction domain 1B)
- SCD (stearoyl-CoA desaturase)
- CALR (calreticulin)
- ZNF804A (zinc finger protein 804A)
- CSMD3 (CUB and Sushi multiple domains 3)
- EGFR (epidermal growth factor receptor)
- MTHFD2 (methylenetetrahydrofolate dehydrogenase (NADP+ dependent) 2, methenyltetrahydrofolate cyclohydrolase)
- SRGAP1 (SLIT-ROBO Rho GTPase activating protein 1)
- CUX1 (cut like homeobox 1)
- HMGA1 (high mobility group AT-hook 1)
- KCNQ5 (potassium voltage-gated channel subfamily Q member 5)
- HNRNPH1 (heterogeneous nuclear ribonucleoprotein H1)
- PRDX1 (peroxiredoxin 1)
- SKIL (SKI like proto-oncogene)
- NAV3 (neuron navigator 3)
- ASPH (aspartate beta-hydroxylase)
- ETV6 (ETS variant transcription factor 6)
- HNRNPA2B1 (heterogeneous nuclear ribonucleoprotein A2/B1)
- DOCK1 (dedicator of cytokinesis 1)
- INTS6 (integrator complex subunit 6)
- RPL26 (ribosomal protein L26)
- PDCD6 (programmed cell death 6)
- NPM1 (nucleophosmin 1)
- NR5A2 (nuclear receptor subfamily 5 group A member 2)
- GATAD2B (GATA zinc finger domain containing 2B)
- PPIA (peptidylprolyl isomerase A)
- EXOC4 (exocyst complex component 4)
- RERE (arginine-glutamic acid dipeptide repeats)
- KMT2D (lysine methyltransferase 2D)
- DNAJC5 (DnaJ heat shock protein family (Hsp40) member C5)
- PITPNC1 (phosphatidylinositol transfer protein cytoplasmic 1)
- VCAN (versican)
- MAML3 (mastermind like transcriptional coactivator 3)
- DDX39B (DExD-box helicase 39B)
- NHSL1 (NHS like 1)
- NONO (non-POU domain containing octamer binding)
- CD9 (CD9 molecule)
- RPL10A (ribosomal protein L10a)
- NCOR2 (nuclear receptor corepressor 2)
- PLEC (plectin)
- DIP2B (DIP2 acetate--CoA ligase B (putative))
- RASAL2 (RAS protein activator like 2)
- YWHAB (tyrosine 3-monooxygenase/tryptophan 5-monooxygenase activation protein beta)
- CELF2 (CUGBP Elav-like family member 2)
- EIF4B (eukaryotic translation initiation factor 4B)
- PGGHG (protein-glucosylgalactosylhydroxylysine glucosidase)
- EEF2 (eukaryotic translation elongation factor 2)

Decreased expression (100):
- AREG (amphiregulin)
- GAPDH (glyceraldehyde-3-phosphate dehydrogenase)
- SLC2A3 (solute carrier family 2 member 3)
- TMSB10 (thymosin beta 10)
- ANKRD12 (ankyrin repeat domain 12)
- PTGES3 (prostaglandin E synthase 3)
- UBC (ubiquitin C)
- SMC4 (structural maintenance of chromosomes 4)
- CXADR (CXADR cell adhesion molecule)
- XPO1 (exportin 1)
- NUCKS1 (nuclear casein kinase and cyclin dependent kinase substrate 1)
- EIF4A2 (eukaryotic translation initiation factor 4A2)
- TAF1D (TATA-box binding protein associated factor, RNA polymerase I subunit D)
- KIF5B (kinesin family member 5B)
- RPS27A (ribosomal protein S27a)
- RTN4 (reticulon 4)
- RPS21 (ribosomal protein S21)
- RPL8 (ribosomal protein L8)
- KDM3A (lysine demethylase 3A)
- ATP5F1B (ATP synthase F1 subunit beta)
- H1-0 (H1.0 linker histone)
- NIPBL (NIPBL cohesin loading factor)
- EDN1 (endothelin 1)
- SMCHD1 (structural maintenance of chromosomes flexible hinge domain containing 1)
- PCBP2 (poly(rC) binding protein 2)
- RBM25 (RNA binding motif protein 25)
- ZNF292 (zinc finger protein 292)
- ARL6IP1 (ARL6 interacting reticulophagy regulator 1)
- ERO1A (endoplasmic reticulum oxidoreductase 1 alpha)
- TMEM41B (transmembrane protein 41B)
- TAS2R14 (taste 2 receptor member 14)
- AP3B1 (adaptor related protein complex 3 subunit beta 1)
- RPLP2 (ribosomal protein lateral stalk subunit P2)
- FTL (ferritin light chain)
- EGLN1 (egl-9 family hypoxia inducible factor 1)
- YBX3 (Y-box binding protein 3)
- ACTR2 (actin related protein 2)
- GOLGA4 (golgin A4)
- RAB1A (RAB1A, member RAS oncogene family)
- RPL34 (ribosomal protein L34)
- POLR2A (RNA polymerase II subunit A)
- ECT2 (epithelial cell transforming 2)
- LRPPRC (leucine rich pentatricopeptide repeat containing)
- DDX5 (DEAD-box helicase 5)
- CLDN1 (claudin 1)
- CCND1 (cyclin D1)
- IL6ST (interleukin 6 cytokine family signal transducer)
- RPL23 (ribosomal protein L23)
- RBM27 (RNA binding motif protein 27)
- DHX36 (DEAH-box helicase 36)
- SRRM1 (serine and arginine repetitive matrix 1)
- CALM2 (calmodulin 2)
- RPS13 (ribosomal protein S13)
- CEP95 (centrosomal protein 95)
- ZNF207 (zinc finger protein 207)
- CNOT2 (CCR4-NOT transcription complex subunit 2)
- RPS24 (ribosomal protein S24)
- RRM2 (ribonucleotide reductase regulatory subunit M2)
- TUBA1B (tubulin alpha 1b)
- ERRFI1 (ERBB receptor feedback inhibitor 1)
- STARD4 (StAR related lipid transfer domain containing 4)
- PREPL (prolyl endopeptidase like)
- LMAN1 (lectin, mannose binding 1)
- FXR1 (FMR1 autosomal homolog 1)
- P4HA1 (prolyl 4-hydroxylase subunit alpha 1)
- GARS1 (glycyl-tRNA synthetase 1)
- TMEM123 (transmembrane protein 123)
- GNB4 (G protein subunit beta 4)
- OGA (O-GlcNAcase)
- CHD1 (chromodomain helicase DNA binding protein 1)
- SEC62 (SEC62 preprotein translocation factor)
- RPLP0 (ribosomal protein lateral stalk subunit P0)
- TNPO1 (transportin 1)
- EIF4A1 (eukaryotic translation initiation factor 4A1)
- NDUFV2 (NADH:ubiquinone oxidoreductase core subunit V2)
- SF3B2 (splicing factor 3b subunit 2)
- CPOX (coproporphyrinogen oxidase)
- ANKHD1 (ankyrin repeat and KH domain containing 1)
- PHLDA1 (pleckstrin homology like domain family A member 1)
- TASOR2 (transcription activation suppressor family member 2)
- USP34 (ubiquitin specific peptidase 34)
- SEPTIN7 (septin 7)
- S100A9 (S100 calcium binding protein A9)
- R3HDM1 (R3H domain containing 1)
- CAMKMT (calmodulin-lysine N-methyltransferase)
- STAU1 (staufen double-stranded RNA binding protein 1)
- RPL38 (ribosomal protein L38)
- LCORL (ligand dependent nuclear receptor corepressor like)
- USP53 (ubiquitin specific peptidase 53)
- BTG3 (BTG anti-proliferation factor 3)
- TPX2 (TPX2 microtubule nucleation factor)
- CSE1L (chromosome segregation 1 like)
- CCNI (cyclin I)
- ZNF217 (zinc finger protein 217)
- GRB2 (growth factor receptor bound protein 2)
- MKI67 (marker of proliferation Ki-67)
- PTMA (prothymosin alpha)
- EPHA6 (EPH receptor A6)
- CBX3 (chromobox 3)
- PIK3CA (phosphatidylinositol-4,5-bisphosphate 3-kinase catalytic subunit alpha)

Gene list: DTP3_A-427
DTP3 perturbation in A-427 cell line (Tahoe Therapeutics)
